# Il-17A Ifny Psoriatic Fluid GSE137510 1

Organism: Homo sapiens
Source: Enrichr library RNAseq Automatic GEO Signatures Human
Set type: genes differentially expressed between conditions of a GEO RNA-seq study

Up-regulated or higher (250):
ABHD5, ABRACL, AC006509.7, ACAA2, ADAM12, ADAM15, ADTRP, AIM2, AL928654.7, ALOX5, ANTXR2, APP, ARF3, ARL3, ASTN2, ATP6AP1L, AXIN2, BLM, BMAL2, BOLA2, BTF3L4P2, BTLA, BZW1P2, C10orf67, C13orf42,
C3AR1, CA2, CACNA2D4, CCDC74BP1, CCL20, CCR4, CCR6, CD2, CD4, CD40LG, CD47, CD93, CH507-9B2.1, CHST5, CIMIP2A, CLNK, CMC2, CMTM6, CPM, CPPED1, CRADD, CRISPLD2, CTC-260F20.3, CTC-487M23.8, CTD-2063L20.1,
CTD-2576F9.1, CTLA4, CTSH, CTSL, CUTA, CXCR6, DDHD1, DHFR2, DPP4, EED, EIF1AXP1, EPHB6, F5, FAM174B, FAM50B, FARP1, FBLN7, FGF23, FLT1, FOXP3, FRY, FSBP, FSIP1, GABBR2, GADD45G,
GAPDHP63, GBP1P1, GBP5, GDE1, GGCX, GK, GLB1, GNA15, GPM6A, GPR137, H2BC12, HBEGF, HDAC9, HEPACAM, HLF, HPGD, HRH4, HSPB1, ICA1, IFI44, IL17A, IL17F, IL1R1, IL1R2, IL22,
IL23R, IL26, IL32, IL36R, IL4I1, IRF5, IRS2, ITGAM, JSRP1, KAT2B, KCNJ15, KCNJ2, KCP, KLLN, KLRB1, LAPTM5, LAYN, LGALS3, LMCD1, LRP12, LRRC32, LRTM1, LUZP1, MAB21L3, MAEA,
MAGEH1, MAP3K4, MAST4, MB21D2, MFHAS1, MGAT4A, MGAT4EP, MIPOL1, MMACHC, MSC, MT2A, MTERF2, MTHFD2P1, MTRNR2L1, MTRNR2L10, MTRNR2L11, MTRNR2L12, MTRNR2L13, MTRNR2L6, MYL5, NAP1L1P1, NBPF15, NBPF9, NCF4, NCOA7,
NDUFV2, NDUFV2P1, NEDD4L, NEUROD2, NMU, NPB, NPM1P40, NTN4, NUDT7, P2RX4, P2RX5-TAX1BP3, PERP, PGM2L1, PHTF2, PLCL1, PLEK2, PLIN2, PLIN3, PPP1R26, PRELID1P1, PRICKLE4, PROK2, PRRG3, PTPN13, RAMACL,
RARG, RASEF, RDX, RNASEK-C17orf49, RNF144B, RNF207, ROGDI, RP1-37E16.12, RP11-1035H13.3, RP11-113I24.1, RP11-134F2.8, RP11-16F15.2, RP11-179A10.2, RP11-217O12.1, RP11-288E14.2, RP11-466H18.1, RP11-628J14.1, RP11-641D5.1, RPL17-C18orf32, RPL36A-HNRNPH2, RPS2P24, RPSA2, RPSAP48, S100A2, S100A4,
SATB2, SDCBPP3, SELENOT, SENP3-EIF4A1, SHH, SHOX, SINHCAFP3, SMCO4, SNX22, SPART, SPATA4, SPRED2, SQOR, SSTR3, STAC, STAM, STAT1, STING1, STN1, STON1, SYTL5, TBK1, TBXAS1, TEX30, TIMP1,
TMEM167A, TMOD1, TNF, TNFRSF18, TNFRSF25, TNFRSF4, TNFRSF8, TNFSF13B, TNIP1, TRAC, TRAV27, TRAV8-4, TRBV5-1, TREX1, TRIP13, UBBP4, UBXN11, UGT2A1, USHBP1, WDFY2, WNT7A, XXBAC-BPG248L24.12, ZC2HC1A, ZFYVE21, ZNF662

Down-regulated or lower (250):
ABL1 AC004824.1 AC004824.2 AC004953.1 AC006987.4 AC007326.1 AC010733.5 AC017035.2 AC073052.1 AC074338.4 AC079753.4 AC087350.1 AC125238.3 ADAMTS2 ADAT1 AKR1C2 AL358852.1 ALDH4A1 ALS2 ANXA2P2 AOAH AP5S1 ARHGAP20 BMS1P17 C4BPA
CALD1 CARMIL3 CASQ2 CCDC181 CCDC190 CCDC78 CCL4 CD160 CD163 CD7 CD84 CD8A CDH22 CDHR1 CDRT4 CENPI CHST10 CMKLR1 CNTNAP2 COL15A1 COL16A1 COL6A2 CRTAM CRY2 CTA-963H5.5
CTD-2017C7.3 CYP2W1 DCAF8 DHX34 DKK3 DNAI3 DNAJC6 DRD4 EIF5AL1 EOMES ESM1 EYA1 FABP5P1 FAM169BP FBXO34 FCRLA FDPSP7 FEZ1 FUT3 GARS1 GAS7 GHRL GNPTAB GNRHR2 GPT2
HAAO IPO5P1 IPO8 IRF8 ITCH JAK2 KCNK6 KCNQ5 KLRA1P KLRC4 KLRD1 KLRK1 LECT2 LHFPL5 LPCAT1 LYST MARS1 MCM3AP MCMDC2 MCOLN2 MCTP2 MED23 MMP7 MON2 MRPL53P1
MRPS17P5 MUC20 NECTIN4-AS1 NEK4 NELL2 NHSL3 NIN NKG7 NONOP2 NRBF2P5 NT5CP1 NXPH4 PDGFD PDZK1 PECAM1 PEX14 PGBD1 PIK3AP1 PLA2G2D PLEK PLXDC1 PRDM11 PRDX3P1 PRKCQ PRR13P2
PRSS16 RAB5CP1 RABL2A REXO1L6P RNF180 RNY4P13 RP11-1007J8.1 RP11-1021N1.1 RP11-170L3.4 RP11-317N8.4 RP11-318C24.1 RP11-34P1.1 RP11-354B3.1 RP11-355O1.7 RP11-427P5.3 RP11-430L17.1 RP11-452J6.2 RP11-453N18.1 RP11-484L7.2 RP11-493L12.6 RP11-514P8.6 RP11-52I18.1 RP11-55J15.2 RP11-631M6.3 RP11-665C16.1
RP11-677M14.6 RP11-708L7.7 RP11-761N21.2 RP13-93L13.1 RP5-892F13.2 RPS20P31 RTL6 SEMA7A SERINC4 SETBP1 SLAMF7 SLC25A4 SLC25A44 SLC26A5 SLC35E4 SLC4A4 SLC7A5P1 SMG1P2 SNRPCP19 SOX6 SPC24 SSX7 SUDS3 SYT8 TENM1
TFCP2L1 TMC2 TMEM14EP TNFRSF19 TNFRSF9 TPST2 TRAJ1 TRAJ10 TRAJ11 TRAJ12 TRAJ14 TRAJ16 TRAJ18 TRAJ2 TRAJ22 TRAJ23 TRAJ25 TRAJ26 TRAJ27 TRAJ28 TRAJ3 TRAJ32 TRAJ33 TRAJ34 TRAJ35
TRAJ36 TRAJ37 TRAJ38 TRAJ39 TRAJ4 TRAJ40 TRAJ41 TRAJ42 TRAJ43 TRAJ44 TRAJ45 TRAJ5 TRAJ50 TRAJ6 TRAJ7 TRAJ8 TRAJ9 TRBJ1-1 TRBJ1-2 TRBJ1-3 TRBJ1-4 TRBJ1-5 TRBJ1-6 TRBJ2-2 TRBJ2-2P
TRBJ2-3 TRBJ2-4 TRBJ2-5 TRBJ2-6 TRBJ2-7 TREX2 TSEN34 TUBB2BP1 TUBB4A TUBE1 TXNRD3 USP11 USP35 VEGFA VWA8 WFDC11 WFDC12 XXBAC-BPG181B23.6 XXBAC-BPG32J3.22 YTHDF2P1 ZMYND11 ZNF137P ZNF572 ZNF606 ZNF607

Study: GSE137510
